Set: CPC001 HA1E 24H-clobetasol propionate-10.0
Species: Homo sapiens
Database: Enrichr library LINCS L1000 Chem Pert
Set type: genes differentially expressed after treatment with a drug or compound
Resource: https://clue.io/

Up-regulated or higher (46):
ACSL1, ADAM10, ADCYAP1, ADH5, AIF1, AKR1C3, ALDH18A1, AMDHD2, APEH, ARFIP1, ARID5B, ARPP19, BTBD2, C1QB, CD40, CERS4, CGGBP1, CIB2, CLSPN, CMPK1, CNOT4, CPNE3, CTSE, CXCR4, DHRS7,
DTL, FEN1, FKBP1A, FOXI1, FUBP1, GOSR2, HIP1R, HTR5A, IL16, LGI1, NOP14-AS1, PHC1, PIK3C3, PLXND1, RAB11FIP2, SLC5A6, SYK, TACC2, TGFBR2, TRIM13, ZNF787

Down-regulated or lower (54):
AKT1, ALDH7A1, ARHGAP35, ARL2BP, ARMC9, ASAP2, ASAP3, ATAD2, ATP6V0E1, ATP6V1E1, B4GALT7, BBS4, BCL2L13, BCR, BTD, CBFA2T2, CBLB, CDC5L, CDK10, CDKN2D, CEP57, CLCN7, CRBN, DRD1, DTNA,
FASTKD1, FASTKD5, FGA, FOXG1, GFUS, GTF2E2, HAVCR1, HBB, HCG4B, HOMER2, HUS1, IFNA14, IFRD1, KAT7, KLHL22, KLHL23, MTMR7, NALF2, NPR2, NPRL3, NPY4R, NR3C1, PDPK1, PPBP, PRDM5,
PTPN1, PVR, SLC30A4, STAMBP
